Organism: Homo sapiens
Source: CM4AI KOLF21J CRISPRi Gene Perturbation Atlas, Harmonizome

Up-regulated genes (555):
BIN1, RPL10A, ITIH5, EFS, BEND5, USP47, DPYS, ENPP3, PRR14L, HAS2, DNAAF11, ABCF3, SMYD4, SFRP4, EPHX3, CALU, B9D2, SESN2, LRRC37B, ZNF418, PARP16, AKR1E2, IFT56, ERAL1, DYM,
PBLD, SP110, PPFIBP2, ESYT3, MCM3AP, PRSS21, CAV3, AMY2B, CCDC24, RTL8B, CMYA5, FAXDC2, TNFRSF18, SULT1A3, CHMP4C, AAMDC, MED4, KRT10, FGF1, TAMALIN, ARAP2, AKAP5, CACNB1, PPP1R15A, PHC2,
C7orf25, B4GALT7, SGPP1, ACP2, CHFR, ZDHHC19, REEP6, C19orf67, DISP3, UNC13C, COLGALT2, PDLIM4, NFILZ, TIPE3, BCR, INMT, CA4, RPRM, LAYN, LRP1B, WDR91, MPI, GAA, RHOBTB2, PROCR,
RNF215, MSL2, MIMS2, MSMP, DDR2, ST6GALNAC5, STOX1, GPATCH3, ZNF79, IFT172, MBNL1, GTF3C1, FAM110A, ATP5MGL, TFPI, IL13RA1, GFOD1, AIFM2, TNFRSF10C, H2AC4, PGAP3, FOXL2NB, CCKBR, TNFAIP1, IQCH,
ZNF599, CAT, ENC1, TBKBP1, ENDOV, KLF8, ERO1B, MRPL54, CPN1, CRYBB1, TMEM143, UNC80, NALF2, NBPF19, EMP1, ZNF35, YBX2, MNMIP1, TSC1, ZSWIM1, AIF1, AMER1, ANGPT4, PPA2, NMNAT1,
MOCS3, CTPS1, CARD8, LCA5, TAPBPL, WDR5B, DYNC1H1, TMEM265, CTC1, GNA11, CYP3A5, SLC16A1, KRABD3, METTL25, CCDC172, GRIK3, UNC50, PHF19, KIRREL2, HLA-DPB1, PCDHGA10, RAB39B, BBS4, CCDC74B, TENM2,
SGMS2, TMEM220, SLC15A5, DDX51, ZNF44, VMA21, FPGT, PUDP, TBL3, SLC16A12, ZNF641, DPP6, GPRIN1, MGAT5B, GTF3C5, CRIP3, LRRC37A3, RPS6KA4, MTA2, JAG2, RPS27L, VWA1, LHFPL7, NCAPH2, VSTM4,
PCDH10, ZNF230, JCAD, ARHGAP24, AGAP5, PBX1, SYT1, ZNF512, CTF1, PCDHB16, ANGPTL7, CHURC1, CDC42EP1, TRIM9, DUSP1, WDR47, MEF2B, SLC48A1, DUSP5, SFXN3, H2AC13, WDR72, SLC35C1, NOD1, ZNF799,
RNF180, MORN3, ZNF155, TCF15, LRRC45, JHY, HLA-DMA, APCDD1, FBXO46, H3C4, MORN1, COG1, EXOC3, FAM124B, C5orf22, KRT222, PHF8, MPG, H2AC25, NUP62, LRRC37A2, ADCK5, SMIM1, GMDS, CSNK1G2,
APC2, KLHL4, ESR1, ARGLU1, ARMCX1, ACCS, SENP6, ZNF484, PRUNE2, SMTN, CLPSL2, ZNF207, USHBP1, PCYOX1L, PSMB3, HAPLN4, F2R, RIOX2, ZNF157, ASPNAT, HNRNPA1L2, ASMT, CORO6, TMEM132A, FREM3,
FGFRL1, ACTL8, ZNF234, S100A16, MYBPC1, ACKR4, SLC26A8, CHRNA3, CALCOCO1, RNF112, SLC25A35, DNAAF3, PAK5, SVIL, SLC30A3, COCH, SLC24A4, LPAR4, SSH3, RPL3L, SLC1A2, SPMIP8, TUBE1, FRZB, RAP1GAP,
PHKB, CECR2, GBA1, CNPY2, EEF1AKMT1, KCTD21, GHDC, RAB40C, CCDC157, HEATR6, SLC67A1, ISCA2, EIF4EBP3, TIMP4, ERG, MACC1, CHST11, NAA80, KCND2, ITGA10, LAP3, ZNF469, MSRB1, MTMR10, SLC22A4,
PCDHGA8, NPTX1, PSPN, ZNF26, STAB2, EPHB1, ZNF624, P4HTM, MIF4GD, MEGF10-DT, TCF19, PIGW, IARS1, PIGF, LPGAT1, PRLR, TSHR, NDST1, NDUFAF6, SACK1A, CLIP3, CCDC28B, WDR81, PCSK2, H1-5,
OPRD1, NOMO2, SPATA2L, SLC2A10, VAPB, EME2, ASB13, DCAKD, NUDT19, RPS19BP1, CFAP77, RPL35, SLC25A28, USP18, CNOT6, SPEG, FNDC10, DCTPP1, TYMS, PPP1R14C, TMEM204, SUMO3, HTR2B, WNT10B, MAN1B1,
PPP2R5D, IL17RE, DNAAF1, PHF11, ABCG1, CHD5, ATP8B3, MATCAP2, ANO9, FAM110D, SLC29A3, RCBTB1, ZNF486, SLC7A1, SLC49A3, USP5, TATDN2, KRTCAP2, ZDHHC15, ZFAND2B, ARIH1, ZNF205, C1orf115, APOE, TSR3,
TPX2, BNIP3, THEMIS2, TNS1, CPED1, ABCD1, ARPP19, XDH, ADCY6, LRFN3, IPCEF1, PTPN3, MAF, MICAL2, ZNF225, ABHD14B, TIMCC, CDAN1, TMEM126B, ADAMTS18, ZNF628, FAS, EYA2, MAMSTR, KITLG,
SLC43A1, IGSF6, ADGRA2, RHBDF2, PKD2L2, ARHGEF7, RAB36, LY6G5B, PRSS3, FBXL14, SIT1, SCN11A, LZTR1, ADO, GM2A, RXFP1, XPO4, HINT1, USP51, LCN2, ADAM33, CCDC81, SPMIP6, ADGRB1, ZCCHC24,
ANKRD30BL, TEX261, XG, PSMD14, VPS11, CFAP65, TGFB1I1, MYOF, PTK2B, ABCB9, IGFBP6, CDR2L, BCLAF3, SDR42E2, SHISA7, FAM162A, FAM3B, TMEM150A, PYGO2, PIR, HLA-DOA, DHX16, JAK3, METRNL, SETD9,
B3GNT5, ZNF808, SYNDIG1L, KIF27, PCDHA10, TRIM4, SLC7A10, ZNF839, ZNF177, EMILIN3, D2HGDH, SYNPO2L, PPP1R13B, ZNF182, GPR78, DUSP7, GAL, LMTK3, STK16, OR1F1, CAMKV, TMEM109, GORASP1, ADAMTS3, ARHGAP6,
GFRA2, MYO15A, CLC, MELTF, PPP1R15B, GLS2, TMEM255B, OSTN, NME9, NOX3, SLC8A3, KIFC3, DEF6, PDE4A, PPP1R27, MUS81, EIF5AL1, SNRPN, IL17D, PDE2A, CUL3, PMPCB, UBE2D4, C14orf39, DACT1,
BMP1, CTSK, LGALS3BP, VCX3A, FKBP1A, ZNF841, RBSN, TMEM80, SLIT2, MTERF2, TSACC, LMF2, TPH2, TCEA1, PBXIP1, FEM1C, ZSCAN12, TRPT1, SMIM10L2A, ATP2A1, CYB5D1, RAB11FIP5, MTUS2, SIRT2, ACOT6,
ARFRP1, ARHGAP45, ZSCAN22, RPS6KA1, IQSEC3, GAB3, MAP6D1, CRISPLD2, LRRC4, MPZL3, PCDHA12, RFX8, PPM1D, FAM222A, CD200R1L, ALDH1L1, ZP3, AQP5, DPPA2, KLF5, CNTNAP3B, PUS10, SCARF2, OCM, ANXA3,
ALKBH6, TRAIP, THAP3, WLS, TMEM144

Silenced gene: THOC5
